Organism: Homo sapiens
Source: Harmonizome dataset NIBR DRUG-seq U2OS MoA Box Gene Expression Profiles
Set type: drug perturbation
Association: gene-drug perturbation associations by differential expression of gene following drug perturbation
Measurement: gene expression by RNA-seq

Increased expression (12):
CCT7, RPL38, TMSB10, RPLP2, MT1E, RPLP1, RPS21, RPS29, TMEM258, COX6A1, FAU, UBA52

Decreased expression (3):
FBXO44, CBX4, GATAD2B

Set: BA-64-PX65_1uM
Dose=1uM, Carnosine (Novartis, 439224)
Link: https://pubchem.ncbi.nlm.nih.gov/compound/439224
